Gene list: CPC012 SKB 24H-t5212475-10.0
Species: Homo sapiens
Database: Enrichr library LINCS L1000 Chem Pert
Set type: genes differentially expressed after treatment with a drug or compound
Resource: https://clue.io/

Up-regulated or higher (31):
- IDH3B (isocitrate dehydrogenase (NAD(+)) 3 non-catalytic subunit beta)
- HUNK (hormonally up-regulated Neu-associated kinase)
- SYNGR3 (synaptogyrin 3)
- NSUN6 (NOP2/Sun RNA methyltransferase 6)
- USP15 (ubiquitin specific peptidase 15)
- INTS9 (integrator complex subunit 9)
- MAPRE3 (microtubule associated protein RP/EB family member 3)
- CCKAR (cholecystokinin A receptor)
- TCP10L (t-complex 10 like)
- TEAD4 (TEA domain transcription factor 4)
- PMM2 (phosphomannomutase 2)
- GRN (granulin precursor)
- CRBN (cereblon)
- ADCY9 (adenylate cyclase 9)
- ITGA2B (integrin subunit alpha 2b)
- COASY (Coenzyme A synthase)
- GNAT1 (G protein subunit alpha transducin 1)
- MAP2K2 (mitogen-activated protein kinase kinase 2)
- HSPH1 (heat shock protein family H (Hsp110) member 1)
- FAM149B1 (family with sequence similarity 149 member B1)
- ELK4 (ETS transcription factor ELK4)
- CARD10 (caspase recruitment domain family member 10)
- AAGAB (alpha and gamma adaptin binding protein)
- DICER1 (dicer 1, ribonuclease III)
- PTK2B (protein tyrosine kinase 2 beta)
- AFG3L2 (AFG3 like matrix AAA peptidase subunit 2)
- MTMR7 (myotubularin related protein 7)
- HUS1 (HUS1 checkpoint clamp component)
- MPP3 (MAGUK p55 scaffold protein 3)
- ZNF586 (zinc finger protein 586)
- SH3BP5 (SH3 domain binding protein 5)

Down-regulated or lower (29):
- ABHD5 (abhydrolase domain containing 5, lysophosphatidic acid acyltransferase)
- ACO2 (aconitase 2)
- ACYP2 (acylphosphatase 2)
- ADGRB3 (adhesion G protein-coupled receptor B3)
- ADO (2-aminoethanethiol dioxygenase)
- AKT1 (AKT serine/threonine kinase 1)
- ARID1A (AT-rich interaction domain 1A)
- AURKA (aurora kinase A)
- BABAM2 (BRISC and BRCA1 A complex member 2)
- BLOC1S1 (biogenesis of lysosomal organelles complex 1 subunit 1)
- BORA (BORA aurora kinase A activator)
- CA12 (carbonic anhydrase 12)
- CALM1 (calmodulin 1)
- CCL18 (C-C motif chemokine ligand 18)
- CCR2 (C-C motif chemokine receptor 2)
- CDC45 (cell division cycle 45)
- CMPK1 (cytidine/uridine monophosphate kinase 1)
- CPNE3 (copine 3)
- CRB1 (crumbs cell polarity complex component 1)
- CSPG4 (chondroitin sulfate proteoglycan 4)
- DPT (dermatopontin)
- HESX1 (HESX homeobox 1)
- ITGBL1 (integrin subunit beta like 1)
- NPHS2 (NPHS2 stomatin family member, podocin)
- PLK1 (polo like kinase 1)
- RAB27A (RAB27A, member RAS oncogene family)
- TESK1 (testis associated actin remodelling kinase 1)
- ZNF783 (zinc finger protein 783)
- ZNHIT2 (zinc finger HIT-type containing 2)
